Gene list: tanespimycin-4430
Species: Homo sapiens
Database: Harmonizome dataset CMAP Signatures of Differentially Expressed Genes for Small Molecules
Set type: small molecule perturbation
Association: gene-small molecule associations by differential expression of gene following small molecule perturbation
Measurement: gene expression by microarray

Increased expression (100):
ABCA1 ABCA8 ABL2 ADAMTS7 ADCY7 ADD2 AFF3 AHSA1 AKR1C4 ALDOB ANGEL2 ARHGAP28 ARTN BACH1 BEGAIN CHORDC1 CPEB1 CRY2 CTH DDX3X DGKE DHRS9 DNAJA1 DNAJB1 DNAJB4
DNAJB5 DSCAM DUSP1 EDN1 EDRF1 EPM2A FAS FBN2 FLOT1 GIT2 GNAQ GSTM5 H3C6 HECW1 HFE HSPA1A HSPA4L HSPA6 HSPB1 HSPB8 HSPH1 IL11 IL7R KCNJ2 KERA
KRT6A LCK LDB2 LILRB3 MED16 MEG3 MMP16 NF1 NOP16 NOX1 NPIPB15 NPTX2 OLFM1 OSGIN1 OXTR P4HA2 PDZD2 PLD1 PLK3 PMCHL1 PRAF2 PTAFR PTCH1 PTPRR RAB36
RBM34 RELB RFPL2 RUNX1 RUNX1T1 SEMA7A SERPINH1 SH3BP2 SLAMF7 SLC10A1 SLC11A1 SLC18A1 SLC2A11 SLC5A2 SMARCA1 SPRR2B STC1 STK17B TGFB2 TGM2 TTLL5 UNKL VPS9D1 ZNF277 ZNF518A

Decreased expression (99):
ENO2, KCNMB4, CHAC1, TNFSF15, OTULINL, BEX1, GUCY1A1, B3GALT4, ORAI3, CASP8AP2, DSN1, PLA1A, FANCF, CYP26B1, TUBB2B, RBM4B, OTUB2, ARRB2, MMD, JHY, FA2H, FBXL7, CCNE1, UNG, CDT1,
JCAD, SEMA4A, BRIP1, TEAD3, IL17RB, ZNF137P, XRCC2, ZNF862, PAN2, ID3, H4C3, MAT2A, BATF3, GJC1, TRAIP, E2F8, HILPDA, CIAO3, NXPH4, SLC68A1, HOXA6, H1-3, PER3, INO80D, TMEM156,
DDN, ACBD4, KLF10, TAF4B, MCM10, NAA80, PCBP4, PRKG2, ZXDC, FAM184A, STAC, SCAI, GPR3, CDKN1A, CDC25A, RIBC2, ADGRF1, MCTP2, ID1, HOXA10, ZNF652, DTL, MGP, CCNE2, ARL15,
CALCOCO1, CFAP44, APOLD1, AHDC1, BEND5, COBL, CDC7, PAK6, GRB7, ERMAP, PCF11, FAM131B, TRIB2, PRIM1, LMCD1, ZNF667, TRIM9, SUZ12P1, ELF3, ALG12, SOBP, GINS4, THAP10, H2AC17
